NME5
Homo sapiens, Harmonizome dataset LINCS L1000 CMAP CRISPR Knockout Consensus Signatures

NME/NM23 family member 5.  (NCBI Entrez Gene Database, 8382)

Link: https://ncbi.nlm.nih.gov/gene/8382
Set type: gene perturbation
Association: gene-gene associations by differential expression of gene A following perturbation of gene B
Measurement: gene expression by L1000 assay

Increased expression (250):
RPS4Y1, EIF1AY, CDC20, KDM5D, ANPEP, ASRGL1, SPOCK1, SCGB2A1, TPM2, PUF60, LSM5, DDX3Y, CASP2, FHL1, EMX2, UBE2S, GABRP, AHNAK2, ATP2A2, SFRP1, MAGED1, NPY, LGALS1, LDB3, GSTP1,
GNAS, AKAP7, PCP4, NTS, MACF1, KRT5, SRC, COL4A6, LGR5, YBX3, INAVA, PRMT1, GLB1L2, SCGB1A1, PRKCA, BOP1, CD151, NT5DC2, PTPRE, USP9Y, HMGB3, SNCA, PRKDC, C14orf132, ACTG2,
SLC47A1, CNN1, TNC, TUBB3, DES, EOGT, HBD, CYB5R2, RNH1, ZYX, TUBB4B, PRTN3, FAM3C, CD200, KRT7, COCH, OXTR, TBL1XR1, LMOD1, PAK1, MYH11, XPNPEP1, ALCAM, LMNB2, ADGRL2,
CDH2, ADGRG1, IMPDH2, NCAPD3, CYC1, MT1E, CYB561, ELANE, IGFBP6, SUCLG2, CDK2AP1, MBOAT7, CX3CL1, MCM4, TIMP1, H2AX, AREG, E2F2, FRMD4B, DKK3, KCNMB1, RUVBL2, MPO, FBXW7, PRKCB,
PABPC4, SFTPA2, SIRT3, RNASE2, MT1G, CDH13, TRHDE, RUBCNL, MCM5, DERA, EPRS1, GPX1, PLN, XYLT1, NOP53, NOVA1, ST14, PID1, IRAK1, UBAC1, TOP2B, UGT2A3, SNAP25, IDH2, COL4A5,
FOXM1, IVNS1ABP, FAR2, TRIM29, EIF3F, PLIN3, RAB3B, SNRPA, KRT18, TYMS, ODC1, LGR4, DMAC2L, TP53I3, SALL1, CRYBG1, MIPEP, HLA-B, TMEM35A, MRPL23, PITRM1, ATP5F1D, EIF2S3, MSMB, AHCY,
TEX10, NME4, KCNN4, AGPS, OGFOD3, DCBLD2, EFHD2, FHOD3, YBX1, GRIA2, APOD, PNMA8A, VARS1, CTPS1, ME3, ALDH1A2, TMEM158, SINHCAF, FBXO21, DPY19L1, MSRA, GMDS, XK, RARRES1, TFCP2,
PPP2R3A, TXNL4B, SOX11, ELAPOR1, AXL, YWHAH, TSPOAP1, TLE4, PAGE4, NES, TUBB2A, PGAP4, PGAP2, B4GALT6, SLC15A2, ACP6, FERMT1, ZNF124, PRUNE2, IGFBP2, TRIM28, RBMX, RIMS3, BLTP2, ZMYM2,
SMTN, EREG, PRPF31, MAP2K6, PLXNB1, GRN, EPS8L2, NDN, GREB1, BIN1, CCK, ATP2B4, FOCAD, RRP12, CTSG, PPP1CB, ATP11B, CCDC81, GPR161, APEX1, DIXDC1, DBN1, PLCH1, PTPRO, TPX2,
ITGB1BP2, PYGB, CNOT3, PSMB8, TESC, TUBA1A, ACTC1, ABHD17B, SACS, TOR1A, DYNC1H1, CCT6B, NCAN, DCUN1D4, PHLDA2, RNF41, HSPB3, MRPL12, HPGD, ILKAP, PLCB1, NDRG2, SMC2, KBTBD11, ORAI2

Decreased expression (250):
XIC, H2BC5, ATF3, SFRP4, H2AC6, TWIST1, BIRC3, GSTM3, TMT1A, DNAJA3, STK10, CHST15, RARRES2, CLEC2B, GCH1, CXCL14, PI3, S100P, GPRC5A, MAFB, IFIT1, EVI2A, DHRS2, TRIB2, RGS16,
AEBP1, RHOB, SLC1A3, IL7R, H2BC12, SNAI2, SLPI, ISG15, ASS1, MMD, DDIT3, LCN2, JCHAIN, IFI44, ELOVL5, CTSK, F13A1, H1-2, TOB1, TSPAN13, ABHD3, PDZD2, CPE, COL11A1, CFB,
SOD2, PDGFRL, NUPR1, ADGRF5, TRIB3, TBC1D9, IL6ST, HOXC6, GAL, TPD52, HMGCS1, ROBO1, VCAM1, CDH11, HSPA6, LEF1, GBP2, SCUBE2, HMOX1, GPX3, TMED5, KLF2, SULT1C2, PLS3, CHI3L2,
PRKAR2B, RSAD2, CHI3L1, RAB9A, MAP4K4, PLIN2, ARNT2, ADCY9, UFM1, LCP1, DCPH1, FKBP4, BST2, C1R, HERC5, TMEM45A, PCSK6, CDA, DMTF1, LRRC15, FCGR2A, EMP2, DNAJC12, S100A9, HSPB8,
CPVL, KLF9, CD58, NFE2L2, TMEM140, IFI44L, DNAJB9, CCL20, LIMA1, DOCK9, NAT1, PLAAT4, SLC38A2, TNFSF4, LOX, CASP10, SNAP29, SERPINE2, OLFML2B, ATP6V0E1, H2BC9, WWC3, MAT2B, TENT5A, VAMP8,
IRS2, HLA-DPA1, THBS4, GJA1, CREM, SAMD9, MAN1C1, CCP110, N4BP1, C3AR1, PLEKHM1, G0S2, BANP, GABARAPL2, NUAK1, PDPN, HSPB1, IL32, HBP1, WIPF1, FAM234B, LTB, XAF1, SPRY1, S100A7,
TFF1, IFIT3, NPC1, BIRC2, COL15A1, C4BPB, CXCL8, ITM2B, PLAAT3, DCN, KMO, BTN3A3, APOBEC3A, PHTF2, SORD, IL6, H2AC8, FABP4, C3, SPARCL1, CDC42, DYNLT1, SERPINI1, VAMP7, PLXNC1,
WASHC4, RHOBTB3, CYB5R1, DLD, MTUS1, NUP50, NPL, SQSTM1, NVL, CD163, FBLN1, TMEM176B, MECOM, ASAH1, SNX10, MX1, CCL8, GEM, SOCS1, DEFB4A, COMP, IRF7, N4BP2L2, CTSH, SUCO,
PLVAP, LPAR6, RNF44, EZR, OAS1, NELL2, PANK3, CLGN, CGA, CALCOCO2, SEPHS2, IFIT2, ISG20, HK2, CRISPLD2, DUSP5, LHFPL6, SCD, MICB, DDR2, IL11RA, NAMPT, TFAP2C, CALD1, SC5D,
GPM6B, VNN2, DNAJC1, CD36, ABAT, GDPD3, PLOD2, AKR1B10, GAS7, TDP2, MARCKS, ENPP1, SP110, ELL2, TRANK1, IGFBP4, TAF9, SERINC5, PHF1, PIEZO2, SULT1A1, DYNLL1, KYNU, CCNH, AKAP12
